# Cingulate (Layer 5 And 6), Somatosensory (Layer 5), Hippocampal, And Basolateral Amygdala Pyramidal Neuron Gene Module PMID19638972

Organism: Mus musculus
Source: Enrichr library HDSigDB Mouse 2021
Set type: gene signatures collected for Huntington's disease research
Resource: https://www.hdinhd.org/

Genes (310):
Pja2, Chtop, Txndc9, Dnajb6, Surf4, Banf1, Azin1, Arf4, Ssx2ip, Ppp2r2b, Mtf1, Calm2, Arpc3, Septin7, Mindy3, Med20, Serinc1, Tada1, Ndufc2, Tmod2, Hnrnpab, Lrwd1, Ttc7b, Ncbp2, Snx2,
Snap91, Tpr, Mrpl20, Map4, Pex3, Cebpz, Ranbp9, Snrnp27, Trim23, Selenow, Matr3, Cct7, Aktip, Numb, Rspo2, Ppp2r2a, Atrx, Cep104, Txnl1, Nucleolin, Fyttd1, Akirin1, Hnrnpul2, Ywhaz, Pcna,
Gnai1, Ube2i, Gpm6b, Rdh14, Dpm1, Farsb, Arhgap21, Glyr1, Ypel5, Clk4, Ythdf1, Hnrnpdl, Ncan, Senp2, Pim3, Cops2, Ifrd1, Cdc50a, Slc71a2, Ube2w, Scfd1, Pdcd7, Lztr1, Pex5l, Mga,
Rnf167, Rhot1, Set, Btf3l4, Kif21a, Cldnd1, Tsr1, Ipo5, Ptpra, Calm1, Marchf5, Myo9b, Vamp4, Hipk3, Eny2, Wac, Smarce1, Ireb2, Gprin1, Acsl4, Gmppb, Arf1, Ptp4a1, Mapk8, Ywhaq,
Trpc1, Serbp1, Paxip1, Srsf5, Coro1c, Rab10, Dhx36, Pten, Med7, Ppp1cb, Emc7, Jak1, Syne2, Pum3, Rps7, Tbl1xr1, Vma22, Rtcb, Eid1, Armc1, Ppp2cb, Anxa7, Actb, Sptlc1, Rac1,
Acvr1, Magee1, Agfg1, Ppm1a, Prps1, Usp38, Setd3, Far1, Psmd11, Chmp3, Tra2b, Krr1, Hdac2, Ppp4r3b, Ube2b, Rhbdd3, Capza2, Sil1, Med17, Eif5, Rrp1, Uhmk1, Sir2l1, Prkce, Mtmr6,
Cpeb4, Slc6a15, Uba5, Rock2, Ppp1r2, Asnsd1, Uba3, Rpap3, Zwint, Tiprl, Clpx, Suz12, Sfr1, Ccdc47, Pcmtd2, Arl6ip1, Emc2, Prepl, Crbn, Osgep, Edf1, Arl6, Ttc3, Hnrnpf, Dclk1,
Cpeb1, Drg1, Mrpl19, Hspa5, Sap18, Eif3m, Tbk1, Psip1, Gmfb, Srsf2, Pcm1, Ube3a, Lrrfip1, Ubap2l, Naca, Hnrnpll, Bzw1, Pfdn2, Ankrd13c, Acot10, Aplp1, Atp6v1b2, Map2k4, Tsc22d1, Mrpl50,
Klf9, Nap1l1, Eif3e, Washc4, Ranbp2, Calm3, Napb, Rab2a, Hps3, Riok2, Psmd4, Fen1, Ankib1, Ppid, Rala, Ola1, Parl, Cttn, Tasp1, Ddx6, Itfg1, Sema3e, Dpp8, Uchl3, Lrrk2,
Slc72a1, Eif4a2, Dcun1d1, Pip4k2a, Rmdn3, Map4k3, Rnf11, Dnajc19, Lamp3, Ufd1, Gabrb3, Hsph1, Phb2, Dusp6, Gabarapl1, Ddr1, Dapk1, Arl1, Rnf5, Psmb3, Tspan5, Afg3l2, Rpl5, Erh, Slmap,
App, Chn1, Psma1, Gaa, Acsl1, Stk25, Mtmr1, Zfand5, Tm2d1, Pum1, Rraga, Mlx, Crk, Ubr3, Pcmt1, Fbxo11, Son, Clns1a, Smarca5, Nme1, Ctnnb1, Ufm1, Mtmr4, Fank1, Npm1,
Sec61a2, Hnrnph1, Pgam5, Snrpb2, Ptbp2, Arid4b, Abce1, Mat2b, Nsun2, Pja1, Glrx3, Aptx, Nudt16l1, Xrn2, Slc16a1, Taok1, Cct8, Vps50, Tmed2, Ube2v2, Srsf3, Hspa14, Ptges3, Oga, Nutf2,
Nmd3, Morc3, Rtn4, Eif5b, Dnaja2, Eif4e, Eif4g2, Tfb2m, Atf2, Ap1ar

Study: PMID:19638972
